Gene set: CPC004 PC3 6H-cyclosporine-10.0
Species: Homo sapiens
Database: Enrichr library LINCS L1000 Chem Pert
Set type: genes differentially expressed after treatment with a drug or compound
Resource: https://clue.io/

Up-regulated or higher (18):
ACTN2, ADH5, ANK2, ARFRP1, ATP11B, BIRC3, C5, CDHR1, CEP72, ENSA, EPN2, FASTKD1, FERRY3, GADD45A, GRM4, HSD17B11, L1CAM, SNCA

Down-regulated or lower (11):
- ALOX5AP (arachidonate 5-lipoxygenase activating protein)
- ANKRA2 (ankyrin repeat family A member 2)
- ATG9A (autophagy related 9A)
- ATXN2L (ataxin 2 like)
- BSPRY (B-box and SPRY domain containing)
- BZW1 (basic leucine zipper and W2 domains 1)
- CDK7 (cyclin dependent kinase 7)
- IL16 (interleukin 16)
- KCND3 (potassium voltage-gated channel subfamily D member 3)
- LDAH (lipid droplet associated hydrolase)
- TSPAN4 (tetraspanin 4)
